Set: LJP005 HT29 24H-PD-0325901-0.37
Species: Homo sapiens
Database: Enrichr library LINCS L1000 Chem Pert
Set type: genes differentially expressed after treatment with a drug or compound
Resource: https://clue.io/

Up-regulated or higher (118):
ABCA5 ACKR3 ACSF2 ALDH2 AOC1 ARMCX1 ARMCX2 BCL6 BNIP3L BTG1 C1RL CBLB CCN3 CCNG2 CDC42BPA CDH17 CDKN1C CFB CITED2 COL11A1 CP CRYAB DDX17 DECR1 DEFB1
DNAJB2 EFNA1 ENPP1 ENPP4 ERAP1 ERBB3 F13A1 FAM13A FKBP1B FMO5 FOXO4 FTH1 FUCA1 GAA GLS GLUL GOLGA8B GPX3 GRAMD2B GSDMB GSN H2AC6 H2BC5 HBP1 HLA-E
HMOX1 IFI6 IGBP1 IL1R1 IL6R KLF5 KLHL21 KLHL24 LIMK2 LXN LY75 MAF MAGED2 MATN2 MME MMP10 MTSS1 MVP NBR1 NUPR1 ORAI3 PBXIP1 PDCD4 PHYH PIK3IP1
PIK3R1 PROS1 PRR15L PRSS8 QPRT RAB9A RABGAP1L RARRES1 RNASE1 RRAGD RSRP1 SAT1 SCPEP1 SEL1L3 SELENBP1 SELENOP SEMA3C SESN1 SH3BGRL SLC34A2 SLC35E2B SLC39A14 SLC67A1 SLC6A8 SLPI
SOD2 SOX4 SPATA20 ST6GALNAC2 SULT1C2 SYBU TNFSF10 TP53TG1 TPP1 TRIM2 TSC22D3 TTC39A TXNIP UCP2 WDR45 WFDC2 WIPI1 YPEL5

Down-regulated or lower (97):
TYMS, RRS1, CDC20, PHLDA2, SRM, C1QBP, ITGB1BP1, PYCR1, MCM7, ODC1, GOLT1B, DUSP6, CSE1L, KRT18, BIRC5, TOP2A, FOSL1, MCM5, TPX2, ZWINT, IER3, HNRNPAB, MELK, POLE2, GAL,
CTPS1, ANXA1, PAICS, ELOVL6, AURKB, RAD51, TRIP13, ATAD2, RRM2, STEAP1, UBE2C, S100A7, HBEGF, AURKA, CHEK1, HPRT1, TMPO, CENPU, RAN, AQP3, CDC6, GATA3, BOP1, MCM6, IARS1,
PNO1, ARHGDIA, MYC, RANBP1, PCLAF, NOP56, NME1, MYBL2, PTTG1, UCK2, PNP, SUV39H1, SLC35F2, SRSF7, NPM3, UBE2S, MRTO4, CCNA2, TUBB4B, ENC1, GINS2, CENPN, PUM3, MCM4, ASF1B,
PLK1, SNRPB, KPNA2, PRMT1, DKK1, MCM2, CDC45, ABCE1, TRBC1, CENPA, CDK1, MCM10, FABP5, FEN1, NOLC1, LMNB2, MCM3, CEP55, CXCR4, H2AX, HSPA8, NOP16
